Organism: Homo sapiens
Source: Enrichr library LINCS L1000 Chem Pert
Set type: genes differentially expressed after treatment with a drug or compound
Resource: https://clue.io/

Up-regulated or higher (23):
ACO2, ACSBG1, ADAMTS8, AK2, AKR1B1, AKR1C1, ATG3, ATP11B, ATXN7L1, CACNB1, CBFA2T2, CHD8, CLCNKB, CRB1, DR1, FAM234B, GYG2, IFNA2, IFRD1, NRG1, PKLR, RAB11FIP2, TPI1

Down-regulated or lower (12):
ATP6V0A1, COLQ, FOXC2, HEG1, ITCH, MBD3, PTPRC, PTPRK, TBPL1, TFDP1, TMT1A, WASHC3

Gene set: CPC006 MCF7 6H-cyt997-1.0
